Omeprazole (sodium)_SW 900
Homo sapiens, Harmonizome dataset Tahoe Therapeutics Tahoe 100M Perturbation Atlas

Omeprazole (sodium) perturbation in SW 900 cell line (Tahoe Therapeutics)

Set type: drug perturbation
Association: gene-drug perturbation associations by differential expression of gene following drug perturbation
Measurement: gene expression by RNA-seq

Increased expression (100):
- VEGFA (vascular endothelial growth factor A)
- P4HB (prolyl 4-hydroxylase subunit beta)
- STC2 (stanniocalcin 2)
- CCNL1 (cyclin L1)
- ZFP36L1 (ZFP36 like 1 zinc finger CCCH-type)
- ENO2 (enolase 2)
- BNIP3L (BCL2 interacting protein 3 like)
- GBE1 (1,4-alpha-glucan branching enzyme 1)
- RNF145 (ring finger protein 145)
- SRRM2 (serine/arginine repetitive matrix 2)
- ATN1 (atrophin 1)
- FOSL1 (FOS like 1, AP-1 transcription factor subunit)
- TGM2 (transglutaminase 2)
- RAI14 (retinoic acid induced 14)
- PPP1R15A (protein phosphatase 1 regulatory subunit 15A)
- PLIN2 (perilipin 2)
- MYH9 (myosin heavy chain 9)
- MRPS6 (mitochondrial ribosomal protein S6)
- HDGF (heparin binding growth factor)
- NR3C1 (nuclear receptor subfamily 3 group C member 1)
- NFKBIA (NFKB inhibitor alpha)
- CYB5R3 (cytochrome b5 reductase 3)
- POTEF (POTE ankyrin domain family member F)
- NUP58 (nucleoporin 58)
- ARRDC3 (arrestin domain containing 3)
- MSN (moesin)
- HIVEP2 (HIVEP zinc finger 2)
- ZCCHC7 (zinc finger CCHC-type containing 7)
- TMF1 (TATA element modulatory factor 1)
- CD109 (CD109 molecule)
- SOS1 (SOS Ras/Rac guanine nucleotide exchange factor 1)
- ZMIZ1 (zinc finger MIZ-type containing 1)
- FTH1 (ferritin heavy chain 1)
- USP8 (ubiquitin specific peptidase 8)
- PDXDC1 (pyridoxal dependent decarboxylase domain containing 1)
- ZFYVE16 (zinc finger FYVE-type containing 16)
- BCL9L (BCL9 like)
- MAX (MYC associated transcriptional regulator X)
- UBAP2 (ubiquitin associated protein 2)
- KMT2E (lysine methyltransferase 2E (inactive))
- HPS3 (HPS3 biogenesis of lysosomal organelles complex 2 subunit 1)
- DDX41 (DEAD-box helicase 41)
- BCL3 (BCL3 transcription coactivator)
- CLIC4 (CLIC family member 4)
- PRPF8 (pre-mRNA processing factor 8)
- FAT1 (FAT atypical cadherin 1)
- ITPR3 (inositol 1,4,5-trisphosphate receptor type 3)
- TGFB1 (transforming growth factor beta 1)
- TTC19 (tetratricopeptide repeat domain 19)
- LENG8 (leukocyte receptor cluster member 8)
- BRD2 (bromodomain containing 2)
- AHRR (aryl hydrocarbon receptor repressor)
- AFDN (afadin, adherens junction formation factor)
- PDLIM5 (PDZ and LIM domain 5)
- CRTAC1 (cartilage acidic protein 1)
- PKP2 (plakophilin 2)
- NOTCH2 (notch receptor 2)
- PLP2 (proteolipid protein 2)
- HLA-G (major histocompatibility complex, class I, G)
- IRF2BPL (interferon regulatory factor 2 binding protein like)
- MTR (5-methyltetrahydrofolate-homocysteine methyltransferase)
- CNOT3 (CCR4-NOT transcription complex subunit 3)
- CNIH3 (cornichon family AMPA receptor auxiliary protein 3)
- HMGCS1 (3-hydroxy-3-methylglutaryl-CoA synthase 1)
- TBC1D8 (TBC1 domain family member 8)
- ARFGAP1 (ARF GTPase activating protein 1)
- KDM6A (lysine demethylase 6A)
- FGFR1OP2 (FGFR1 oncogene partner 2)
- FHIP1A (FHF complex subunit HOOK interacting protein 1A)
- IGFBP3 (insulin like growth factor binding protein 3)
- RELA (RELA proto-oncogene, NF-kB subunit)
- BNIP3 (BCL2 interacting protein 3)
- USP47 (ubiquitin specific peptidase 47)
- ATP11A (ATPase phospholipid transporting 11A)
- FAM219A (family with sequence similarity 219 member A)
- WASF2 (WASP family member 2)
- PAPOLA (poly(A) polymerase alpha)
- INSIG1 (insulin induced gene 1)
- TRIM33 (tripartite motif containing 33)
- DAPK3 (death associated protein kinase 3)
- RNF44 (ring finger protein 44)
- SMU1 (SMU1 DNA replication regulator and spliceosomal factor)
- RNF13 (ring finger protein 13)
- RAD23B (RAD23 nucleotide excision repair protein B)
- UBA6 (ubiquitin like modifier activating enzyme 6)
- PHC3 (polyhomeotic homolog 3)
- DEPP1 (DEPP autophagy regulator 1)
- AKAP13 (A-kinase anchoring protein 13)
- TSPYL2 (TSPY like 2)
- RPL3 (ribosomal protein L3)
- PHLDA1 (pleckstrin homology like domain family A member 1)
- YY1AP1 (YY1 associated protein 1)
- SETD5 (SET domain containing 5)
- SLC2A1 (solute carrier family 2 member 1)
- GMCL1 (germ cell-less 1, spermatogenesis associated)
- RAB8B (RAB8B, member RAS oncogene family)
- INTS1 (integrator complex subunit 1)
- IGF2 (insulin like growth factor 2)
- MNT (MAX network transcriptional repressor)
- MAST2 (microtubule associated serine/threonine kinase 2)

Decreased expression (100):
- PTGS2 (prostaglandin-endoperoxide synthase 2)
- GAPDH (glyceraldehyde-3-phosphate dehydrogenase)
- HSPA5 (heat shock protein family A (Hsp70) member 5)
- FN1 (fibronectin 1)
- SQSTM1 (sequestosome 1)
- CANX (calnexin)
- HSP90B1 (heat shock protein 90 beta family member 1)
- CYP1B1 (cytochrome P450 family 1 subfamily B member 1)
- ASPH (aspartate beta-hydroxylase)
- NAMPT (nicotinamide phosphoribosyltransferase)
- HLA-B (major histocompatibility complex, class I, B)
- EXT1 (exostosin glycosyltransferase 1)
- VIM (vimentin)
- NRG1 (neuregulin 1)
- TPT1 (tumor protein, translationally-controlled 1)
- MT2A (metallothionein 2A)
- CXCL8 (C-X-C motif chemokine ligand 8)
- PTMA (prothymosin alpha)
- TRIO (trio Rho guanine nucleotide exchange factor)
- GLIS3 (GLIS family zinc finger 3)
- S100A6 (S100 calcium binding protein A6)
- FNDC3B (fibronectin type III domain containing 3B)
- RPS24 (ribosomal protein S24)
- HNRNPA2B1 (heterogeneous nuclear ribonucleoprotein A2/B1)
- TMSB10 (thymosin beta 10)
- HSP90AA1 (heat shock protein 90 alpha family class A member 1)
- HMGA2 (high mobility group AT-hook 2)
- RPL26 (ribosomal protein L26)
- DCBLD2 (discoidin, CUB and LCCL domain containing 2)
- TMSB4X (thymosin beta 4 X-linked)
- RPL35A (ribosomal protein L35a)
- NAP1L1 (nucleosome assembly protein 1 like 1)
- ARID4B (AT-rich interaction domain 4B)
- RBM39 (RNA binding motif protein 39)
- MCTP2 (multiple C2 and transmembrane domain containing 2)
- SYT1 (synaptotagmin 1)
- IFI16 (interferon gamma inducible protein 16)
- STAT1 (signal transducer and activator of transcription 1)
- EFNA5 (ephrin A5)
- RACK1 (receptor for activated C kinase 1)
- LOC112694756 (uncharaterized LOC112694756)
- ENO1 (enolase 1)
- RPL12 (ribosomal protein L12)
- FOXP1 (forkhead box P1)
- RPL9 (ribosomal protein L9)
- ETV1 (ETS variant transcription factor 1)
- HNRNPH1 (heterogeneous nuclear ribonucleoprotein H1)
- ARF1 (ARF GTPase 1)
- RPS12 (ribosomal protein S12)
- RPL23 (ribosomal protein L23)
- OSMR (oncostatin M receptor)
- ITGA2 (integrin subunit alpha 2)
- NRP1 (neuropilin 1)
- RPLP1 (ribosomal protein lateral stalk subunit P1)
- MAP1B (microtubule associated protein 1B)
- GNAS (GNAS complex locus)
- PTK2 (protein tyrosine kinase 2)
- RPS21 (ribosomal protein S21)
- FTL (ferritin light chain)
- ATP1B1 (ATPase Na+/K+ transporting subunit beta 1)
- AHR (aryl hydrocarbon receptor)
- DDX5 (DEAD-box helicase 5)
- NFE2L2 (NFE2 like bZIP transcription factor 2)
- IFI27 (interferon alpha inducible protein 27)
- PRRC2C (proline rich coiled-coil 2C)
- ABL2 (ABL proto-oncogene 2, non-receptor tyrosine kinase)
- RPL34 (ribosomal protein L34)
- RRBP1 (ribosome binding protein 1)
- POLR2A (RNA polymerase II subunit A)
- RPS6 (ribosomal protein S6)
- PLEKHA5 (pleckstrin homology domain containing A5)
- ITGA1 (integrin subunit alpha 1)
- OGA (O-GlcNAcase)
- RAB1A (RAB1A, member RAS oncogene family)
- RPL31 (ribosomal protein L31)
- SMYD3 (SET and MYND domain containing 3)
- WSB1 (WD repeat and SOCS box containing 1)
- RPS20 (ribosomal protein S20)
- LMNA (lamin A/C)
- NCOA7 (nuclear receptor coactivator 7)
- CD44 (CD44 molecule (IN blood group))
- LRMDA (leucine rich melanocyte differentiation associated)
- RAD21 (RAD21 cohesin complex component)
- PDE4D (phosphodiesterase 4D)
- ARL6IP1 (ARL6 interacting reticulophagy regulator 1)
- TXNRD1 (thioredoxin reductase 1)
- KLHL5 (kelch like family member 5)
- RPS8 (ribosomal protein S8)
- H1-0 (H1.0 linker histone)
- FNBP1 (formin binding protein 1)
- AHNAK (AHNAK nucleoprotein)
- RPL37A (ribosomal protein L37a)
- TMEM263 (transmembrane protein 263)
- RPL11 (ribosomal protein L11)
- NUCKS1 (nuclear casein kinase and cyclin dependent kinase substrate 1)
- RPS27A (ribosomal protein S27a)
- BICD1 (BICD cargo adaptor 1)
- PARP14 (poly(ADP-ribose) polymerase family member 14)
- RPL38 (ribosomal protein L38)
- RPS25 (ribosomal protein S25)
